# CPC015 A375 6H-dactinomycin-10.0

Organism: Homo sapiens
Source: Enrichr library LINCS L1000 Chem Pert
Set type: genes differentially expressed after treatment with a drug or compound
Resource: https://clue.io/

Up-regulated or higher (93):
ZKSCAN4 TM4SF1 NRP1 ALG8 HNF4A NASP PRPF18 L1CAM RIPOR1 WWC2 PPIA APOE PPFIBP2 PROM1 KRT84 WFDC8 XK NRIP3 DOCK2 IL22RA1 TAF1D NR3C1 MRPL24 CIB2 RETSAT
ATXN2L DYNC1LI2 ITGA7 NCR3 TBC1D1 NR3C2 DICER1 TCP10L3 C2CD2L TGFB2 RREB1 IL17RC BBLN CALHM2 MAP2K2 AGER CGA ARHGAP22 CDH6 NPY ZNF362 IL27RA HSPA1L ACOX1 AKAP13
IGFALS MEIS3P1 ACVR1B SHTN1 TBXA2R FAM30A BCL6 CYP1A2 PTPN22 DMWD CASQ2 OLFML2B KRT31 MAPRE3 ARHGAP19 MSX1 NPAS1 ATP6V0A1 IGF2R REEP4 OR10J1 ADCY9 PTMA NUDT7 IGHM
NABP2 NPEPL1 DPT GRK6 RPA1 NBR1 DCAF11 ZNF512B COX7C MT1G NR0B2 ULK2 AQP4 NEU2 MTMR7 APOOL CPSF7 KIF22

Down-regulated or lower (188):
ABAT, ABCA5, ABCA6, ABCD2, ABCF1, ABLIM1, ADAM10, ADAM23, ADAMTS2, ADH5, AKAP13, ALOX12, ALX3, AMACR, AMDHD2, ANGPTL2, ANKRD10, ANXA5, AOC4P, AP1M2, APEH, APOM, AQP1, AQP4, ARF1,
ARHGAP25, ARIH2, ARPC2, ARSL, ASPH, ATG9A, ATP6V1C1, ATXN7L1, AUH, AURKA, BCR, BHLHE40, BSPRY, BTC, BTG3, CA4, CACNB1, CALCA, CALM1, CALU, CARMIL1, CASKIN2, CASP3, CASP6, CCDC33,
CCDC40, CCHCR1, CCN2, CCND3, CCNT2, CCT6B, CCT8, CD163, CD59, CD63, CD8A, CDC42BPA, CDH15, CENPC, CEP85, CFLAR, CHI3L1, CLEC16A, COL8A1, COL9A2, COMT, COPS7A, CREB3L1, CSH1, CSTF1,
CTF1, CTRL, CYLD, CYP20A1, CYP27B1, DAXX, DCAF8, DCP1A, DCPS, DDX19A, DEPDC5, DERA, DHRS2, DHRS9, DMAC2L, DNAH17, DNAI2, DNAJC2, DNAL4, DOC2B, DPYSL3, DPYSL4, EDNRB, EED, EGFR,
EIF4A1, ELAC1, ELF5, EML3, ESR1, ESS2, EVL, FAM149B1, FCER1G, FFAR3, FKBP4, FKSG49, FLAD1, FOXC2, FOXG1, FTCD, FZD8, GADD45A, GAS2L1, GFER, GJB1, GNA12, GNAS, GNB2, GNG11,
GNPDA1, GTPBP1, HCG4B, HCN2, HDAC6, HEG1, HEMK1, HFE, HIKESHI, HROB, HSD17B11, HSPH1, ICAM1, IGHM, IGL, IKBKE, ISOC1, JADE2, JMJD6, JPT2, KAT6A, KHDC4, KIF14, KLHL21, LIPA,
LPGAT1, LYRM1, MAP2K5, MELK, MTERF3, MVB12B, MYO10, NNT, P4HTM, PHGDH, PSIP1, PSMG1, PTK2B, RAB3GAP1, RALA, RHOV, SESN1, SFN, SFRP1, SGCB, SH3BP5, SKIC2, SLC25A14, SORBS3, STAT5B,
TMCO1, TMEM97, TRMT5, WASHC5, XPO7, YJU2, ZNF586, ZNF783, ZNF79, ZNHIT2, ZNHIT6, ZSCAN12, ZYX
